Gene list: BRD-K35708212_-666_MCF7_6.0_h_10.0_um
Species: Homo sapiens
Database: Harmonizome dataset LINCS L1000 CMAP Signatures of Differentially Expressed Genes for Small Molecules
Set type: small molecule perturbation
Association: gene-small molecule associations by differential expression of gene following small molecule perturbation
Measurement: gene expression by L1000 assay

Increased expression (113):
- FOSB (FosB proto-oncogene, AP-1 transcription factor subunit)
- AKR1C1 (aldo-keto reductase family 1 member C1)
- IGFBP5 (insulin like growth factor binding protein 5)
- HEG1 (heart development protein with EGF like domains 1)
- ID1 (inhibitor of DNA binding 1)
- ID3 (inhibitor of DNA binding 3)
- FOXO1 (forkhead box O1)
- ELF1 (E74 like ETS transcription factor 1)
- MFAP5 (microfibril associated protein 5)
- FKBP14 (FKBP prolyl isomerase 14)
- FOS (Fos proto-oncogene, AP-1 transcription factor subunit)
- RYBP (RING1 and YY1 binding protein)
- MAP1LC3B (microtubule associated protein 1 light chain 3 beta)
- MMP9 (matrix metallopeptidase 9)
- HNRNPL (heterogeneous nuclear ribonucleoprotein L)
- H1-10 (H1.10 linker histone)
- GADD45B (growth arrest and DNA damage inducible beta)
- PPP1R15A (protein phosphatase 1 regulatory subunit 15A)
- PSPC1 (paraspeckle component 1)
- SERPING1 (serpin family G member 1)
- CCN1 (cellular communication network factor 1)
- NUSAP1 (nucleolar and spindle associated protein 1)
- COL11A1 (collagen type XI alpha 1 chain)
- ASS1 (argininosuccinate synthase 1)
- CXCL8 (C-X-C motif chemokine ligand 8)
- INHBA (inhibin subunit beta A)
- ZFP36L2 (ZFP36 like 2 zinc finger CCCH-type)
- ATP1B1 (ATPase Na+/K+ transporting subunit beta 1)
- SAT1 (spermidine/spermine N1-acetyltransferase 1)
- TNFAIP3 (TNF alpha induced protein 3)
- DHCR7 (7-dehydrocholesterol reductase)
- CCN2 (cellular communication network factor 2)
- CDC25A (cell division cycle 25A)
- FOXJ3 (forkhead box J3)
- SFRP1 (secreted frizzled related protein 1)
- GSTM3 (glutathione S-transferase mu 3)
- 1060P11.3
- HMGB2 (high mobility group box 2)
- AKAP8L (A-kinase anchoring protein 8 like)
- SERPINB2 (serpin family B member 2)
- CYBRD1 (cytochrome b reductase 1)
- DMTF1 (cyclin D binding myb like transcription factor 1)
- ZFP36L1 (ZFP36 like 1 zinc finger CCCH-type)
- CYP1B1 (cytochrome P450 family 1 subfamily B member 1)
- COL15A1 (collagen type XV alpha 1 chain)
- GATA3 (GATA binding protein 3)
- STOM (stomatin)
- IER2 (immediate early response 2)
- CHI3L1 (chitinase 3 like 1)
- KCNJ15 (potassium inwardly rectifying channel subfamily J member 15)
- TXNIP (thioredoxin interacting protein)
- MXRA5 (matrix remodeling associated 5)
- GSTP1 (glutathione S-transferase pi 1)
- CTSV (cathepsin V)
- AKR1C3 (aldo-keto reductase family 1 member C3)
- LPIN1 (lipin 1)
- EGR1 (early growth response 1)
- KLF6 (KLF transcription factor 6)
- KDM3A (lysine demethylase 3A)
- SMAD7 (SMAD family member 7)
- IL6 (interleukin 6)
- BTG3 (BTG anti-proliferation factor 3)
- RBP4 (retinol binding protein 4)
- ZFP36 (ZFP36 zinc finger CCCH-type)
- SINHCAF (SIN3-HDAC complex associated factor)
- CHAC1 (ChaC glutathione specific gamma-glutamylcyclotransferase 1)
- WEE1 (WEE1 G2 checkpoint kinase)
- HERC5 (HECT and RLD domain containing E3 ubiquitin protein ligase 5)
- PLOD2 (procollagen-lysine,2-oxoglutarate 5-dioxygenase 2)
- COL1A1 (collagen type I alpha 1 chain)
- S100P (S100 calcium binding protein P)
- JUN (Jun proto-oncogene, AP-1 transcription factor subunit)
- RGCC (regulator of cell cycle)
- BRD4 (bromodomain containing 4)
- PCDH9 (protocadherin 9)
- TNFRSF11B (TNF receptor superfamily member 11b)
- INSIG1 (insulin induced gene 1)
- CHERP (calcium homeostasis endoplasmic reticulum protein)
- CDKN1B (cyclin dependent kinase inhibitor 1B)
- COL6A2 (collagen type VI alpha 2 chain)
- SLC5A6 (solute carrier family 5 member 6)
- IER3 (immediate early response 3)
- EIF5A (eukaryotic translation initiation factor 5A)
- HES1 (hes family bHLH transcription factor 1)
- RAD9A (RAD9 checkpoint clamp component A)
- GLUL (glutamate-ammonia ligase)
- H2BC4 (H2B clustered histone 4)
- SNRK (SNF related kinase)
- UFM1 (ubiquitin fold modifier 1)
- MAN1A1 (mannosidase alpha class 1A member 1)
- MAFF (MAF bZIP transcription factor F)
- FBLN1 (fibulin 1)
- RELB (RELB proto-oncogene, NF-kB subunit)
- MDK (midkine)
- TUFT1 (tuftelin 1)
- ID2 (inhibitor of DNA binding 2)
- LDLR (low density lipoprotein receptor)
- ATF3 (activating transcription factor 3)
- TCF7L2 (transcription factor 7 like 2)
- ADM (adrenomedullin)
- LTF (lactotransferrin)
- APLP2 (amyloid beta precursor like protein 2)
- ID4 (inhibitor of DNA binding 4)
- PLAU (plasminogen activator, urokinase)
- TSKU (tsukushi, small leucine rich proteoglycan)
- H1-2 (H1.2 linker histone, cluster member)
- TIPARP (TCDD inducible poly(ADP-ribose) polymerase)
- H2BC8 (H2B clustered histone 8)
- NFKBIA (NFKB inhibitor alpha)
- AKR1C2 (aldo-keto reductase family 1 member C2)
- DLX2 (distal-less homeobox 2)
- CDC42 (cell division cycle 42)
- CCL20 (C-C motif chemokine ligand 20)

Decreased expression (67):
AMZ2, ANXA6, APPBP2, ATMIN, ATP2B4, B3GNT1, C1orf116, C1QB, C2CD5, C6orf62, CANT1, CBR3, CBX6, CCNF, CD14, CSK, CTSL, CX3CR1, CYP3A5, CYP4B1, DNAJB2, DNAJC12, EIF5, F12, FANCF,
GALNT6, HMG20B, HMOX1, HSPA8, IGKC, IGKV1-5, IGLV2-23, INTS3, ITGA3, KAZN, KCNN2, LOC100505650, MAFB, MAT2A, MEIS1, METTL13, MS4A6A, MSMB, NES, NNMT, NREP, POLG2, PRR7, PRUNE2, PWP1,
RAP2A, RNASE6, RPS4Y1, RRS1, SEL1L3, SEPTIN9, SLC26A2, SLC37A4, SRSF7, STEAP3, TSEN2, TSPAN12, TUBB, USP34, XBP1, ZBTB20, ZNF185
